# Tamoxifen-32 mg/kg in Corn Oil-Rat-Liver-3d

Organism: Rattus norvegicus
Source: Enrichr library DrugMatrix
Set type: genes differentially expressed in rat or human cells and tissues after a compound
Resource: https://ntp.niehs.nih.gov/drugmatrix/

Up-regulated or higher (337):
Psmb3, Mvk, Eif3g, Avpr1a, Rpl32, Pfdn1, Eef1b2, Adtrp, Rpl12, Retsat, Rpl10, C1qc, Alcam, Idi1, Atp6v1c1, Cyp2e1, Cyp51, Atp5po, Acbd6, Hacd2, Fkbp11, Aif1, Osgin1, Psme2, Mrps12,
Crat, RGD1565157, C3, Psenen, Nme3, Anapc11, Msmo1, Haao, Stmn1, Psma6, Vkorc1, Amfr, Fmo5, Atp5f1c, Gne, Selenof, Grhpr, Fzd5, Grpel1, Cd74, Ndufa5, LOC120101643, Pfdn5, Nr0b2, Azgp1,
Apoe, Tmem256, Onecut1, Snrpel1, Gdf15, Acadl, Arhgef3, Fabp1, Acsl4, Glod4, Etfb, Eif2s2, Pdcd6ip, Atp5pb, Serping1, Tars1, Rps6, Mrps23, Psma5, Iah1, Ftcd, Psmb7, Man1a1, Rpl10a, Naxd,
Fuca1, Hmgn1, Cdc50a, Reep6, Son, Cyp7a1, Cmbl, Napa, Gch1, Rnf130, Acsm2, Ctsl, Carhsp1, Ndufa3, Atp6v0b, Srrm2, Eif3h, Ddhd1, Ccl6, Prlr, Slc25a25, Gsta3, Cox7b, Ndufb5, Sub1,
Hdip1, Rps20, Akr1c14, Apoa5, Washc3, CES5, Cope, Eci3, Rps17, Mgmt, Mpnd, Xylb, Rpl6, Itih4, Ankrd13c, F10, Cdh1, Lmbrd1, Laptm4b, Glyatl2, Rrbp1, Apcs, Serpina10, Aspg, Fcgrt,
Fibp, Cpa1, Clta, Cdc50b, Decr1, Ibsp, Lipc, Ubxn6, Atf3, Rps10, Sult2a1, Pgcka1, Osbpl9, Rbis, Cxcl12, Hacl1, Yars1, Fads2, Hprt1, Eif2s1, Rps5, Btf3, Asgr2, Rps8, Mtx2,
Pyroxd2, Hpn, Stard10, Calm2, Rps15, Ptgis, Mvd, Bag3, Dynll2, Amacr, RGD1561181, Zfand6, Serpina7, Hspa8, Sar1b, Apoa2, Ltap1, Use1, C4bpb, Hsd17b2, Alad, Rpsa, Rpl29, Swi5, Itpa,
Txn1, Sc5d, Ndufs6, Mtarc2, Churc1, Fos, Rnase4, Pacc1, Nop53, Fetub, C2, Akap17a, Srd5a1, Rps3a, Uap1l1, Mrpl30, Pts, Tmem14c, Atp5mf, Prodh2, S100a16, Tpsb2, Tyrobp, Igfbp2, Ctsf,
Ehhadh, Mrpl28, St3gal6, Ndufb8, Tmem11, Macrod1, Mrps7, Plbd2, Rpl39, Pitpnb, Slc22a1, Acaa1b, Urah, Mfsd2a, Mrps28, Nme2, Polg2, Polr2f, Ebpl, Slc25a30, Vdac3, Il33, Rab11a, Cstb, Pccb,
Cfap20, Psmb9, Kmo, Plaat3, Phb2, Plin3, Ifrd1, Psme1, Cidea, Erlin1, Cops4, Gk, Mrps35, Plpp3, Tbca, Selenow, Abhd2, Fth1, Nupr1, Timm10, Nudt4, UGT1A6, C5l1, Psmd2, Nit1,
Mrpl9, Tfam, Rps19, Ccz1, Gadd45gip1, Wbp1l, Ndufv2, Vegfa, Lamtor2, Psmb4, Rab5if, Rbbp7, Acss2, Emc3, Dgat2, Ube2l6, Slco2b1, Gck, Hexa, Upb1, Timm8a1, Acy1, Asgr1, As3mt, Psmb10,
Rpp14, Ntmt1, Wbp2, Oaf, Bola1, Pklr, Glul, RT1-Da, Ran, Ndufb7, Cavin3, Rnaset2, Sdf4, Hmgb1, Rps11, Atp5f1a, Psmc2, Sod1, Uqcrh, Spp2, Apoa1, Cyp2c6, Urod, Npc2, Rab17,
Tmem135, Dnpep, Snrnp25, Fn3k, Gusb, Acaa2, Pxmp2, Lhpp, Rpl23, RGD1564906, Ier2, Rnf128, Pop5, Rack1, Hspe1, Camk1, Cd36, Ang, Os9, Klf6, Psmd6, Tpt1, Orm1, Btg2, Selenoh,
Gckr, Usp3, Adh1c, Fbp1, Pdcd2, Fmc1, Acads, Rpl35a, Psmg1, Rbp1, Lifr, Bri3

Down-regulated or lower (263):
Kdm5b, Map2k5, Ugdh, Smim14, Slc16a1, Hadh, Ppp1cc, Enpp2, Cyp3a23-3a1, Gbe1, Nrep, Ivns1abp, Slc25a3, Adipor2, Ephx1, Tmt1a, Cd302, Tmem176a, Kcna2, Rdh16, Plg, Pabir1, Hsd17b12, Ppif, Shmt2,
Tmed9, Pgk1, Baat, Acsl3, SULT1C1, Mgat4b, C1qbp, Bkgd, Cyp2c11, Ldha, Sec23b, Ccdc47, Icam1, Tacr1, Pgap6, Mbl1, Htra1, Ppp2r1b, Sigmar1, HSD3B, Pck1, Abcc6, Kat2b, Lamp2, Pgrmc1,
Cycs, Selenbp1, A2m, Cth, Ugt2b15, Slc19a2, Sec63, Cldn3, Gldc, Lrp1, Slc22a18, Crem, Prkd3, Cisd1, Hspa5, Mdh2, Ppa1, Banf1, Ca3, Cmpk1, Ddx6, Tat, Ghdc, Stradb, Psmd11,
Pon1, Bzw1, Gnmt, Pgam1, Popdc2, Kynu, Maob, G0s2, Abcb11, Tfrc, Inhbe, Mrpl15, Gfm1, Gucy1b2, Timm23, Cdh17, Ldhal1, Abhd14b, Oxa1l, Ppp1r3c, Ssr3, Insig2, Tmem205, Igfbp3, C17h6orf62-ps1,
Uso1, Rb1, Havcr1, Uox, Hmga2, Tst, Acp2, Serpina3m, Gsta2, G6pc1, Cltc, Sod2, Dpyd, Hao2, Mgst1, Fmo1, Dhtkd1, Nlgn2, Nptxr, Tmbim6, Tmed2, Pnp, Acox2, Fabp7, Mcee,
Cela1, Asic3, Proc, Fgb, Akr1d1, Nt5e, Slco1a1, Slc2a2, Nedd4, LOC685548, Serpina3c, Spcs3, Adra2b, Myh9, Tmem97, Tubb4b, Vps29, LOC302085, Gstm1, Gda, Cd14, C13h1orf115, Cpb2, Ddx1, Cyp2c22,
C9, Adora3, Sdf2l1, Otc, Serpind1, Coa5, Uqcrc2, Acly, Cyb5a, Pfkfb1, Mpc1, Dstn, RGD1565889, Acad8, Srsf5, Rrp7a, Copa, Echs1, Ywhah, Acadm, Gclc, Sumo3, Nipsnap1, Sult1e1, Mst1,
Agxt2, Tram1, Pah, Crot, Dmgdh, Gls2, Cyp3a18, Csrp1, Pnrc1, Rraga, Nnt, P4hb, C4bpa, Ak3, Clpx, Bmal1, Ube2b, Vtn, Kansl1l, Atp5mc1, Tuba1b, Serp1, Gamt, Hrg, Ces1c,
Csad, Rdh10, Ddc, Ppp2r5e, Olr59, Gc, Tm4sf4, Rarres2, Cops9, Isca2, Acp3, Dnajc3, Prdx1, Slc37a4, Pigr, Gars1, Zfp36l1, Cdc42, Khk, Copb2, Pdia3, Creg1, Txnip, Anp32a, Acsl1,
Slc27a2, Vps51, Ubqln1, Gdi2, Pdia4, Selenop, Dpys, Psma1, Atp5mc3, Ctsc, Serpina3n, Mrps5, Slc7a9, Pemt, Cpq, Stac3, Scp2, Adss2, Stmp1, Slc10a1, Sult1a1, Pcca, Tsc22d1, Tmed7, Alb,
Cdo1, Sec22b, Cpeb4, Akr7a3, Cyp2a2, Glod5, Hp, Pecr, Mal2, Aldh3a2, Dio1, Ssr2, Tmed10
